haloperidol 3559 mouse GSE6511 sample 2471
Mus musculus, Enrichr library Drug Perturbations from GEO

Study: GSE6511
Set type: genes differentially expressed after treatment with a drug or compound
Resource: http://www.ncbi.nlm.nih.gov/geo/

Up-regulated or higher (382):
Snrpa1 Stag2 Vamp2 Mcrs1 Phc2 Slc35d1 Tmem123 Ivns1abp Phldb2 Cand1 Ythdc1 Sesn1 Nsdhl Cstf2 Slc4a4 Twsg1 Plxna2 Smad2 Psme4 Spin1 Atp6ap2 Ccl27b Dffa Ipo11 Tor1aip2
Phyh Gnb4 Cfhr1 Sertad1 Ifit2 Map1b Rab5if Ggnbp2 Slc30a9 Atp13a2 Ranbp9 Sirpa Adar Ilf2 Cwc22 Islr Ap2a1 Eomes Elavl2 Pisd Mtm1 Fkbp7 Mettl5 Camk2a STXBP3A
Akap9 Cpq Ccn3 Tcerg1 Fastkd5 Uba3 Nr3c1 Ireb2 Cep350 Bex4 Smad7 Wee1 Herc2 Dlx1 Tenm3 Abcg2 Mrps15 Stk39 Prkaca Ache Npnt Eed Nfe2l2 Epas1 Nfix
Mrps22 C4a Acta2 Dpm1 Foxo3 Klhl9 AI503316 Shroom3 Cdkl2 Sod1 Inpp4a Prdm5 Wnk1 Psma1 Gnl2 Kcna1 Prss23 Patj Sc5d 2310061I04Rik Drc5 Csnk1e Pspc1 Max Abcb9
Zfp960 Wdr26 Spart Ahr Ifrd2 Parp8 Spast Med28 Hars1 G6pd2 Pcolce Arih1 Smap1 Tm2d1 Ctnnd1 Cops2 Pds5a Scp2 Kif5c Rasal1 Th Clip4 Arl6 Mau2 Rnft1
Tymp Fem1a Gt(ROSA)26Sor Ssu72 Cnih1 Irak1 Gabra2 Snrpc Kmt5a Smad4 U2surp Trak2 Dnajc9 Gm4354 Smndc1 Sf3a3 Gabrb3 Atg4b Ammecr1l Zfp637 Ccdc6 Zfp260 Amy1 Tmem245 Arid2
Syn2 Sgip1 Ptbp3 Cga Serpinb9 Nudt4 Vamp1 Folh1 Thumpd3 Sinhcaf Ptpro Cdh11 Pnpt1 Asf1a Psmc2 Alcam Rbm3 Slc22a23 Cd99 Dtna Mef2c Idh1 Pacrg Chrm1 Dcun1d5
Chpt1 Calb2 Ccdc88a Gabra3 Rreb1 Dhrsx Tubgcp3 Zfp68 Zbtb35 Zfp932 Cacybp Srsf2 Rragd Dlx2 Gabrg1 Ogfod2 Sptlc1 Pbx3 Ccn4 Trip12 Cks2 Rbm26 Gtf2e2 Ddr1 Cerk
Tank Per1 Zfp942 Hsd17b11 Hcn1 Ccnd2 Plekha5 Pde4b Cul1 Perp Apcdd1 Usp8 Psmd6 Dnajc2 Homer2 Cpd Nmd3 Clk1 Cdc42ep4 Mzt2 Hmox2 Tcf4 Zfp276 Pomc Ganab Adsl
Timp2 Wtap Rrn3 Timp3 Pdcd4 Pcf11 Ahnak Psma6 Spp1 Grk2 Atp6v0a1 Usp33 Fmo1 Nmb Chchd7 Tcf12 Me1 Kcnb1 Eepd1 Adi1 Prl Klf10 Bcas3 Gh Lxn Mapk9
Arfrp1 Arhgef1 Zfp90 Eif2b1 Aqp4 Lbr Ppm1g Nr1d1 Smc3 Tm9sf2 Tshb Hnrnpc Baz2a Zfp62 Camk2d Snn Kctd20 Llph Cldn25 Chd1 Fgd1 4833420G17Rik Ap2b1 Mafb LOC674800
Trnt1 Ctla2a Usp22 Bod1l Ttc14 Brox Dhx36 Nr1d2 Cdc5l Ackr3 Bacc1 Nucb2 Adissp Bhlhe40 Ddx18 Gpr137b-ps Zscan26 Arglu1 Hsd11b1 H2-T22 Snx13 Rnaseh2b Zfp148 Alad Ctr9
Ppa2 Klf9 Il18 Slc7a8 Taf9-ps Ppp1r2 Kif2a Gga1 BC094435 Abracl Ulk2 Mcm4 Fnbp4 Rab9 Cplx2 Dlk1 Dbp Vma12 Cebpd Cebpz Ythdf2 Sos2 Pradc1 Gm2a Id1
Vps37b DXErtd242e Eif1a Fut9 Fabp7 Dld Commd4 Ints8 Clic1 Zfp322a Herpud1 Med23 S100a5 Mpg Actb Ptma Ccar1 Kif1a Trpc1 Capn7 Hmgn2-ps1 Oprl1 Klf3 Smc6 Avp
Ccng1 Coro1b Frmd6 Syt1 Igf1r Eps8 Med12l Stx12 Fyn Hmgn5 Dync1i2 Ccn2 Serinc3 Atp8a1 Slain1 Uqcrb Ppp1r18 Sts Bpnt2 Rtn4 Polr1h Rad9a Eny2 Ppp3ca Ube2e1
Nr4a2 Pde7a Gria1 Per2 Magoh

Down-regulated or lower (218):
Gtf3c1, Acot7, Mbd6, Gpcpd1, Rc3h2, Ins2, Tm2d3, Rangap1, Tnnc1, Xlr3b, Pex5, Dpp7, Hsph1, Mt1, Hdhd5, Brd2, Psmb10, Ly86, Sycp3, Slc4a3, Slc35e4, Srrt, Dynlt1a, Fkbp2, Chd4,
Hsp90ab1, Glul, Dnm1, Mfge8, D030029J20Rik, Prl3d1, Hnrnph3, Cd81, Fbxw7, Npepps, Prps1l3, Sh3bp2, Psme3, Zmiz2, Prr13, Spock1, Schip1, Rps23, C77691, Cldn5, Jund, Capns1, Anxa11, Cts7, Lap3,
Zbtb17, Timm23, Sptbn2, Purb, Dynlt3, Chmp5, Cd59a, Polr2k, Taf15, Nrgn, Shisa5, Uqcrh, Lrig1, Gng3, Hbb-b2, Col4a1, Tuba1c, Idh3a, Pigk, Ift70b, Cripto, Dbf4, Tagln3, Chd8, Ctbp1,
Adamts1, Specc1, Adora2a, Pla2g4f, Ly6e, Igfbp6, Sst, Sirt2, Svs6, Sgta, Rrp7a, Golga7, Polr2c, Htra1, Traf3, Rpl41, Lrrc59, Mllt3, Ccdc90b, Aass, Mt3, Bmal1, Palm, Lcat, Derl2,
LOC100504952, Coasy, Adcyap1, Hdhd2, Arnt2, Mapk8ip1, Sec24b, Itm2c, Kl, Trpc6, Pdgfa, AA517545, Gas2, Tacc3, Rnf10, Gpr37l1, Hba-a1, Immt, Tbr1, Mt2, Mphosph10, Ubb, Kcns2, Slc39a7, Top1,
Celf4, Osbpl5, Zdhhc14, Atp9a, Zfr2, Btg2, Safb, Col4a2, Cp, Fscn1, Astn1, Ptms, Odf2l, Pptc7, Dusp1, Bdnf, Sox2, Atp6ap1, Dusp8, Gng2, Tex21, Itgb4, Bmp2k, Bex1, Ckb,
Mmut, Comt, Clptm1, Wwc1, St3gal5, Mtif2, Riox2, Tspan31, Ranbp1, Snrnp25, A4galt, Slc12a5, Rundc3a, Pcbp2, Ube2w, AA517023, Vegfb, Sp3, Med24, Epn1, Eml5, Pdc, Hpca, Unc5c, Ppib,
Pfdn2, Gnai2, Ilrun, Stx4a, Grik1, Stim1, Ncr1, Ackr1, Zfp503, Tab3, Man1a2, Txndc9, Sgpp1, Echs1, Txndc5, Serpinh1, Ywhaz, Stip1, Chst2, Bsg, Selplg, Hba-a2, Tnfaip6, Rps10, Hipk3,
Tspan9, Cd9, Cadm1, Exosc8, H2aj, Uqcrc2, Tle5, Cyth2, Atp5f1e, Ngef, Cd53, Rbfox2, Anxa6, L1cam, Snd1, Rpl32, Selenbp2, Srst
